Gene list: CPC006 HCC515 24H-arachidonyl trifluoro-methyl ketone-80.0
Species: Homo sapiens
Database: Enrichr library LINCS L1000 Chem Pert
Set type: genes differentially expressed after treatment with a drug or compound
Resource: https://clue.io/

Up-regulated or higher (60):
ASB4, BLK, ANXA2P1, UBQLN2, ANP32A, HSPB1, CCL25, HSD17B11, STIMATE, GTSE1, CCR3, TKFC, NOX4, LAP3, DST, RABL6, LMO4, DKK3, FUT1, HIGD1B, VWA7, ACOX1, PKP3, CSTF1, SPACA9,
GADD45A, EDEM3, HDGFL3, MPIG6B, MVB12B, CDHR1, AMDHD2, ZNF83, ACAN, SH3BP5, PTK2B, PMAIP1, CDH15, HNRNPH2, HFE, PMM2, HIGD2A, DPT, CCDC25, LOX, ERLIN1, BAP1, RETREG2, HCFC2, COL1A1,
HNF4G, ZNF821, ACAP1, ASRGL1, EEF1D, HSP90B1, GAPDH, EZH1, ASCC1, ABI2

Down-regulated or lower (166):
PPIA, ARHGAP33, PAF1, GRK3, LRRC41, RREB1, CTNNA1, GPM6A, TEAD3, CHKA, DDAH1, GK, EYA2, REEP4, DBN1, HPCA, FOLH1, ETF1, EIF4EBP1, ACTB, CRYGB, FUT9, RPL39L, ADAR, CES3,
ANKHD1, CD164, CALM1, STAT5B, APPBP2, APOA1, DUSP3, GNB3, H2BC5, PTK2, TIMM17B, COMMD8, FBXO11, CD47, CDC25A, CACNG1, LHCGR, TENT4A, CHL1, SHC1, ASB1, COL5A1, GPATCH3, ADAM3A, HBB,
NOLC1, ADGRE3, KIFBP, EPHA4, ELF4, BCLAF1, LINC01565, CDKL5, CDH18, COPZ1, TSPAN4, IDH3G, PIGB, DCAKD, CLK4, HESX1, PUF60, ALDH6A1, TGFBR2, BLOC1S1, CDC16, TRAM2, CHRNA4, PPFIBP2, AMD1,
RRN3, ATP5MJ, CR2, FUT2, DOK4, CIAO3, BHLHE40, CRYGC, COPE, WIPF2, DAXX, DKC1, FXYD3, LSR, OXCT1, FRAT2, CDKN2D, ADAM5, CPNE6, PSMG1, EGFR, CNIH1, C7, GABRG2, AKR1C1,
CTAG2, PAFAH1B1, PHC1, ATRN, ATN1, CALR, ENOPH1, IPO9, COL10A1, ITCH, RPA1, APAF1, ADCK2, TRAPPC6A, EED, NAV2, H2AC4, TOX4, NPEPL1, PTPRC, ANXA2, ZC2HC1C, HSPA1A, WASF3, H2AC8,
ARHGDIB, HAUS7, FLJ11292, CALHM2, PPP1R13B, CRYBB1, PKLR, APRT, FUBP1, BCL6, B3GNT3, ACTR5, AMH, BAD, XBP1, NENF, KCNJ12, SPAG7, CNOT4, RLBP1, CASP10, GPLD1, COA1, SMNDC1, ARL1,
CNTNAP1, ANKRD13C-DT, IARS2, DEGS1, IKBKE, AKT1, HROB, GPR161, EFNA4, GART, ANAPC5, SACK1E, H2AC6, FGFR2, FGF18, C19orf53
